Organism: Homo sapiens
Source: Harmonizome dataset Tahoe Therapeutics Tahoe 100M Perturbation Atlas
Set type: drug perturbation
Association: gene-drug perturbation associations by differential expression of gene following drug perturbation
Measurement: gene expression by RNA-seq

Increased expression (100):
IMMP2L, HDAC9, ADAM10, FOXP1, TXNRD1, RBMS3, PDE4D, ENOX1, EGFR, TGFBR3, NFAT5, TBC1D5, FLNB, SMYD3, ANK2, EXOC6B, TMEM65, PDE4B, ZBTB20, AHCYL2, RHBDD1, CDC42BPA, SPATS2L, TBL1XR1, ZCCHC7,
DOCK3, NBEA, PARD3, XKR6, LPP, PPP2R2A, PICALM, RBM39, EML4, DOCK1, HIVEP2, SAMD4A, CRIM1, CD47, PTPRG, EIF2AK2, SOX6, VPS13B, PTK2, USP34, NT5C2, SBF2, WDFY3, OSMR, TRIM44,
RERE, FER, DGKH, MEIS2, STAT1, BTBD9, ZFAND3, MBD5, FXR1, CTIF, SFPQ, RFX3, TCF12, PPP3CA, PTPN14, PYGB, PHF21A, P4HA1, ECT2, MLLT10, TDRD3, MNAT1, SRPK2, NFIA, ZNF207,
ATXN7, EIF4B, PDIA3, APP, TCF7L2, CNOT6L, MED13, CAMSAP2, BIRC6, PLPP3, PGK1, TMEM41B, GFPT1, ERO1A, RFX7, PDGFC, SCMH1, ANKRD17, RNF145, TRIM25, UTY, GPHN, COX16, ZNF609, TTC28

Decreased expression (100):
PTMA, GAPDH, TPT1, RPS6, RPS8, ACTG1, BMP10, RPL34, RPL31, RPL35A, RPS19, RPLP1, HSP90AA1, RPLP2, RPL19, RPL37A, RPL7A, HSPB1, TM4SF1, CALM2, RPL26, RPS25, ARL4C, RACK1, HSPA5,
SLC38A2, NAP1L1, RPS23, RPS13, RPS2, RPL9, RPS3, RPS24, RPL36, RPL32, TNFRSF11B, KPNB1, TMSB10, RPL37, RPL23, CCND1, AHNAK, RPS16, RPS27A, ZNF217, RPS11, GNAS, EIF1, S100A10, ANLN,
HSP90B1, RPS12, PFN1, MKI67, WSB1, MYL12B, RPL5, RPL38, RPS14, RSL1D1, RPS21, RPL12, RPL17-C18orf32, TMSB4X, RPL36A, RPL18, EBNA1BP2, FTL, RPL30, GNB1, CD55, AKAP12, ARL6IP1, RPL35, YWHAB,
TPI1, RPL11, RPS10, RPS29, CAMKMT, SCD, TOP2A, S100A9, RPL10A, IRF2BP2, ANXA1, VIM, RPS27, RSF1, RPS17, RPS15, FN1, NUFIP2, HSPH1, MTHFD1L, INPP4B, COX4I1, S100A4, SMC4, NUCKS1

Gene list: Pimitespib_SNU-1
Pimitespib perturbation in SNU-1 cell line (Tahoe Therapeutics)
